# CEP95

Organism: Homo sapiens
Source: Harmonizome dataset CM4AI KOLF21J CRISPRi Gene Perturbation Atlas
Set type: gene perturbation
Association: gene-gene perturbation associations by differential expression of gene A following perturbation of gene B
Measurement: gene expression by RNA-seq

centrosomal protein 95kDa.  (NCBI Entrez Gene Database, 90799)

Increased expression (253):
NPNT, FMO1, TEKT5, NPPC, ASB4, LCP1, HTR1B, ZNF705D, GAPDHS, OCM, TMEM132E, EIF4ENIF1, GTF2A1L, GRK7, DISP2, H3-7, MAGEC3, WNT4, PCDHGA11, TBXT, PTH2, PLA2G2A, KCTD4, MYH7B, ADAMTS4,
CFAP53, PDS5B, AVEN, AZGP1, SKOR1, PKP1, COL20A1, FAM180B, SLC35G5, EQTN, PRSS41, BTC, CD19, FAM24B, SLC5A7, SCGN, ZSCAN5B, DUSP10, FAM221B, LTB4R2, SETSIP, HBZ, CRYGB, CPLX1, SPX,
RNF39, TNFSF4, PNLDC1, C1GALT1C1L, GMNC, DPPA3, PAX3, PAX6, CIITA, TNFSF13, SHCBP1L, SPINT3, SCIN, LCN10, KCNIP3, ST8SIA4, CIROZ, TMPRSS6, SAG, ASB5, MYPN, TTR, XKRX, TSPAN8, GATA3,
GATA4, ASIC4, FOXN4, VN1R2, SPMIP9, CD8B2, ACP4, SPDYE9, MYORG, NFIX, PCDHGA9, GBP1, RAX2, CCER2, GDF6, PABPC1L2B, FGFBP1, IRF8, TLE6, CCIN, CAPN14, RLBP1, ATP13A5, ZNF99, COL19A1,
PLVAP, CFHR5, NXPE1, DSG1, MS4A13, C1QTNF8, NHLRC1, KCNAB3, ZIC4, MSX2, FAM178B, CBLN3, PAK1, MAG, GPR75, PODN, OR13A1, CYSLTR1, POU1F1, SLC6A17, CLEC4D, IL36R, PSKH2, TBXA2R, COX7B2,
ANKRD63, CPSF4L, CST7, OR1B1, RORC, DES, SMIM22, VAX2, GNA15, RSAD2, CSTA, IL1A, PLA1A, PRPH, NCR3, CTRB1, RGS8, KLHDC1, OTP, CCDC78, UPK1A, ITGAL, DAW1, PRH2, PRSS33,
SELL, ARL13A, TPPP2, PLA2G12B, SIGLEC11, NTN5, DLX2, NR5A1, UFSP1, FUT3, GCSAML, PITX2, SPDYE2B, SSX1, POU3F3, FADS6, DAND5, SLITRK1, DLG3, OR51I2, TMEM52B, VTCN1, ADAM29, PLGLB2, C5AR2,
MAEL, GGN, ITGB2, MC5R, ALOX15B, PTGDR, OSBP2, DIPK1A, MYH2, KCNK6, THUMPD2, OR2H2, ZNF750, SWAP70, LYPLA1, ZNF91, ITGA2B, UBE2N, DLAT, LSM12, KDM4D, SIT1, GALC, SH2D4A, ATG16L1,
PTRHD1, CDH8, COL23A1, RHNO1, CERS2, P2RX4, HNRNPF, GAB2, CHD9, HERC6, CASKIN1, PYCR1, ADIPOR2, ENPEP, FASTKD2, DIP2C, RAB40C, DGKK, STAM2, INHBA, XRCC1, DIAPH1, CLVS2, SNX3, QSER1,
ANKDD1A, EXOC6B, CCBE1, ARCN1, BACH2, AGAP6, CRISPLD1, RASGEF1A, MAD2L1, CTBP2, MDH2, KANTR, GPR37, NONO, KLHL2, DNAJB5, RPP25, CENPP, ITGA3, PNPLA7, MRPL12, GUSB, GPRC5B, CEBPB, BECN1,
SNRNP27, YAP1, EZH1

Decreased expression (151):
ERMAP, ADAM11, DDX51, PRRT1, ZNF319, FGF20, BCAS3, LGR5, TRIM41, CBY3, MROH6, CSNK1E, RAB2B, GCKR, ABI3BP, IDUA, DIO1, TMC3, HMGCL, GPRASP1, IRX3, LPO, DNAH8, CACNA1F, DUSP15,
PCP4L1, HEY1, RHCE, CAPN6, SPATS1, TENT5C, C17orf113, IFT70A, CD70, RNF187, P4HA3, NOXO1, TMEM240, RSPH6A, RENBP, FEZ1, HSPB6, C1QTNF7, ZNF892, AMDHD1, KMO, ASIP, RASGRP3, RGS4, AP1S2,
TTBK1, RRH, KLF9, EFCAB8, DNAH10, HTR4, GH2, TPGS2, MRLN, ABCB5, CMTM2, ZDHHC11B, NKIRAS2, RCSD1, INPP4B, PCMTD2, CIART, ZNF529, FEM1C, SLC7A10, SRP19, BTAF1, ZNF658, COMMD6, AGRN,
CENPA, TRAPPC6A, JADE1, ATP5PD, ELP1, SLC25A36, KIF17, REV1, RPL18, ZNF623, ST3GAL6, SOCS3, HHAT, JAKMIP3, ZNF582, STARD8, CCL28, GGTA1, DRC2, DNAAF3, LEPROTL1, SLC26A2, RBPJ, CDADC1, ZKSCAN5,
GOLGB1, GFPT1, HIKESHI, FAM181B, MCPH1, RGS3, MAP2K6, SCTR, KRT7, MAP2K5-DT, COA6, WDR74, TXNRD1, NME4, CENPT, PPP1R9B, RPS6, HS3ST3B1, ELOB, RNF150, DHX30, HMCN2, DNAJC15, POLD1, MRPS27,
CCNYL1, RPS18, CCDC144A, HROB, MYRIP, DRAP1, ACTR5, PPP2R5E, ZNF766, TKT, FGGY, LAMA2, NEFH, POP5, SNAI1, GTPBP4, ARHGEF39, PTPN6, PPP2R3A, GRIK2, RANBP9, MSRB2, CEP135, CELF5, ATXN1L,
CORO2A
